Regulation of cancer cell response to immune system in 4T1, BALB/c VS. BALB/c Foxn1nu/nu hosts
Mus musculus, BioGRID ORCS

Analysis of sgRNA in wildtype vs. immune-deficient hosts|Significant negative score indicates depletion of sgRNA in wt compared to immuno-deficent host

Cells: 4T1 (Breast Adenocarcinoma Cell Line)
Setup: Implantation to Mouse Model, 16 Days, BALB/c VS. BALB/c Foxn1nu/nu hosts
Phenotype: tumorigenicity
Library: MusCK 2.0 (CRISPRn, knockout, Cas9)
Format: in vivo, positive and negative selection
Genes scored: 83
Analysis: MaGeCK
Hit criterion: Score.2 (p-Value) < 0.001 OR Score.4 (p-Value) < 0.001
Study: Wang X (2021), PMID 34582788

Hits (6):
- Cop1 (COP1, E3 ubiquitin ligase): MAGeCK neg score 1.46e-12
- Stat1 (signal transducer and activator of transcription 1): MAGeCK neg score 2.05e-07
- Irf1 (interferon regulatory factor 1): MAGeCK neg score 2.34e-07
- Jak1 (Janus kinase 1): MAGeCK neg score 9.24e-07
- Zmym2 (zinc finger, MYM-type 2): MAGeCK neg score 2.28e-06
- Trim24 (tripartite motif-containing 24): MAGeCK neg score 4.72e-06
